Gene set: CD3E
Species: Homo sapiens
Database: Harmonizome dataset LINCS L1000 CMAP CRISPR Knockout Consensus Signatures
Description: CD3e molecule, epsilon (CD3-TCR complex). The protein encoded by this gene is the CD3-epsilon polypeptide, which together with CD3-gamma, -delta and -zeta, and the T-cell receptor alpha/beta and gamma/delta heterodimers, forms the T-cell receptor-CD3 complex. This complex plays an important role in coupling antigen recognition to several intracellular signal-transduction pathways. The genes encoding the epsilon, gamma and delta polypeptides are located in the same cluster on chromosome 11. The epsilon polypeptide plays an essential role in T-cell development. Defects in this gene cause immunodeficiency. This gene has also been linked to a susceptibility to type I diabetes in women. [provided by RefSeq, Jul 2008] (NCBI Entrez Gene Database, 916)
Link: https://ncbi.nlm.nih.gov/gene/916
Set type: gene perturbation
Association: gene-gene associations by differential expression of gene A following perturbation of gene B
Measurement: gene expression by L1000 assay

Increased expression (249):
S100A8, S100P, S100A9, KYNU, KRT7, AQP3, MT1F, PROM1, GABRP, C3, MT1X, SLPI, CXCL8, MT1E, DNAJA3, GNAS, HS2ST1, FABP4, KRT5, MT1H, COG7, FABP5, KRT17, MT1HL1, ANXA1,
CLDN10, TFPI, DHRS2, MT1G, HSPA1A, CSTA, HMGCS1, MT2A, CDKN1A, TRIM29, PSCA, SERPINB5, MAGEA3, F3, KRT15, SERPINB2, KRT14, IFI27, FABP7, KRT23, LMO2, TACSTD2, TNFSF10, AKR1C2, SCRG1,
PERP, KLK10, TCN1, EIF5, FXYD3, MSMB, AKAP12, ACTA2, TM4SF1, SGK1, CP, REEP5, SLC1A3, RAB29, RBMS1, AKR1C3, ABLIM1, EGR1, HSPB1, CSRP3, DRC9, KRT19, PI3, SPATS2L, ADM,
UPK1B, KRT13, SLC6A14, SKAP2, PPIF, CXCL10, IL1RN, SAT1, HOPX, C1S, MMP7, SLC39A8, SLC2A10, PTGER4, CXCL5, NAB1, PLPPR4, LIMS1, HOMER1, OXTR, NCALD, SPRR3, CRYAB, COQ10B, LTF,
IL32, RUNX1, SLC15A2, KRT6A, S100A10, FMO1, SH3GLB1, ZMAT3, DLK1, CDH2, MBD2, S100A14, RTP4, MT1M, BAALC, HBB, DKK1, ANXA2P2, TPM4, HMOX1, UGT2B28, SCGB2A1, STOM, LGALS3, DRAM1,
SERPINA1, NEAT1, S100A11, AK4, PRSS21, ARHGEF3, CDC42SE1, OLR1, SIK1, NDRG2, ATP6V1C1, WWC1, SOD2, IFITM3, TNFAIP2, CEBPA, PIP4K2C, CLEC2B, NIBAN1, COL11A1, CD69, TENT5A, RASGRP1, AKR1C1, EIF2S3,
KRT6B, FN1, KCNJ16, MUC16, AHR, ATP8B4, MSLN, MUC5B, OSMR, CXCL1, SLC31A2, LYPD3, KLF2, GLDC, CD55, ARHGEF6, AHNAK, ANOS1, GOLT1B, TCTA, HSP90AA1, MFAP3L, PCTP, PLK2, NME5,
TIMP1, GSN, KLK11, PITX3, TMEM267, RGS16, RAB5IF, LPAR6, IL6, SCEL, TGIF1, MUC5AC, PNO1, STC2, ALDH1A1, MAP1LC3B, SERPINA5, ZNF512B, LCN2, SMAGP, IER5, HBD, CSTB, LY75, INAVA,
LINC00623, PLCB1, ZYX, RPS6KA3, NQO1, XYLT1, TAP1, PKP1, CCN2, CLEC11A, SLC2A5, AKR1B1, ANTXR1, ARPC5L, RGCC, PARP12, PPP1R15A, SYT17, SDC4, PHLDA1, SERPINE2, NOX4, KLK7, IFIT3, TBC1D31,
PRDX1, TNFAIP3, SLC30A1, AQP1, TSPAN6, MPO, RSAD2, CXCL12, SERPINB3, EGFL6, POLDIP2, COX6A1, MVP, CTSB, MGST3, GUCY2C, CXCL6, CEACAM6, BCL2A1, CD93, EMC3, NPIPB3, TPK1, RAB1A

Decreased expression (249):
FIS1, SSBP2, HERPUD1, NVL, DEGS1, JCHAIN, PRDX2, HLA-DQA1, ACAT2, PBX3, ZBTB18, AUTS2, BMP4, NELL2, RNF167, SPRED2, CNPY3, TMEM106C, MZB1, SLC5A6, SEPTIN10, RERE, FASN, DACH1, ALDH2,
SLC3A1, MICU2, ALDOC, WLS, KANK2, CYFIP2, NAV2, RAB38, ARHGAP29, ENO2, CIT, NELL1, PLA1A, SMTN, AURKB, DHRS11, LGALS4, SIRT3, PLN, NUMA1, TRMT5, CHKB, DCXR, ENPP2, PRUNE2,
RAB20, CTBP2, ALDH1A2, XIC, RAPSN, SLC7A8, GRB14, HNRNPH3, HNRNPA3, MXRA8, REG3A, PTP4A3, SPG11, ATP11B, PRKCZ, RAB40B, SLIT2, CDC42EP3, CD320, ARPP19, WWC3, BCLAF1, HYOU1, BPHL, SFTPA2,
PAN2, HLA-DPA1, CRLF1, MBL2, NCAPD3, COL4A3, MLPH, LUC7L3, SETBP1, SKIC3, TUBB2B, MDC1, HMGN5, RGS5, LTA4H, SELENOP, RPS6KA2, SLC37A4, UAP1, CUL7, MAOA, REEP1, ECI2, SPRY2, PFKM,
SNRNP200, ZBED5, CD79A, SMARCA4, EFNB2, RPS6KA5, HEPH, AKR7A3, ZBTB20, CDCA3, ENPP4, ITPR3, WDR6, SREBF1, SPC25, MYO5C, PRPF8, PPP3CB, UGT2B17, TNFRSF17, RCAN2, HSD17B4, ERBB3, TMSB15A, FCER2,
RPL10, CNTNAP2, TARDBP, ZMYND8, STUB1, MAGEC2, CD81, NFIC, HMGB3, HMGB1, GPR161, PLAT, RBX1, SLC35E2B, MRPL28, AKR7A2, CENPE, NTS, ABCC3, KIF20B, TM7SF2, TENT4A, LTBP4, GABBR1, NANOG,
HPGD, CPA3, FBXO28, CLCA1, PMEPA1, POU2AF1, PRKDC, ATP2A2, TLR4, SYBU, LSM2, DSC1, SERPINB6, TBX3, RNF43, CCNF, TECR, OIP5, DLGAP5, RAMP1, ACSL5, CDC5L, CTSZ, DNASE1L3, GAMT,
ELN, FAM13A, ACP3, NEIL3, SVIL, GNG12, ODC1, RETREG1, ZNF423, SI, TPSAB1, PMM2, TNIK, PIMREG, FABP1, PRRC2A, ADGRF5, MCM7, PLAAT3, TBL1X, HMGN2, CKAP4, RAD21, GLI3, VWA1,
ATP8A1, LRRC15, FHOD3, LTBP1, CDK5RAP3, NAXD, MPRIP, LMNB2, FAM50A, NEFH, CBX3, ACTC1, TMEM38B, FBLN1, EXOSC10, MTA1, NKTR, ERCC6L, EIF3B, REG1A, HMGB2, ANO3, RARRES2, SNX7, DEK,
OLFM4, ZNF589, TAF15, GTSE1, PDZRN3, KLK2, LAMP2, BNIP3, YME1L1, CDH17, TNFRSF14, SULT1B1, NSD2, SMARCC2, IPO9, CLC, SDC1, ACSM3, EIF4G3, KRT20, FANCL, MATN2, PTPRE, CARS2
